# Vilanterol_A-427

Organism: Homo sapiens
Source: Harmonizome dataset Tahoe Therapeutics Tahoe 100M Perturbation Atlas
Set type: drug perturbation
Association: gene-drug perturbation associations by differential expression of gene following drug perturbation
Measurement: gene expression by RNA-seq

Vilanterol perturbation in A-427 cell line (Tahoe Therapeutics)

Increased expression (100):
PDE4D HSP90AB1 ANKRD12 JMJD1C RPS6 SEMA3C RTN4 RPS12 MMP12 SLC38A2 DCBLD2 AREG VMP1 MTAP YAP1 HSP90AA1 TPT1 PDIA6 ITGB1 RPL23 TPM3 EDARADD MTHFD2 SMURF2 SMC4
PCM1 KTN1 PDGFC KPNA4 RSF1 NFAT5 DDB2 TMEM41B ATRX GJA1 WNK1 YEATS2 KDM6A HSP90B1 RPL12 SMCHD1 SPATS2 PHC3 RUNX1 NHSL1 RBM25 IPO7 USP34 PNN VCL
ZMYM2 ADIPOR2 RPL37A CLTC PRELID2 ERBIN ZFAND3 TENM3 HIVEP2 MED13L YBX3 RPL35A RPS8 TNPO1 POLR2A OGA MBNL1 BRD4 APLP2 MKI67 DCUN1D1 NUCKS1 TRA2B GARS1 BCHE
KDM5A PPFIBP1 PPM1D CAMSAP2 SETD5 ANKUB1 NEGR1 GIGYF2 PTPRZ1 STRN3 PSMD14 MAP1LC3B KMT2E STAG2 ATP1B3 CTNNB1 MAP3K14 FBXW7 CRIM1 CANX RBM39 USP9X PREPL FUBP1 DIAPH3

Decreased expression (100):
- VIM (vimentin)
- NLGN1 (neuroligin 1)
- ALDH1A1 (aldehyde dehydrogenase 1 family member A1)
- CUBN (cubilin)
- GAPDH (glyceraldehyde-3-phosphate dehydrogenase)
- ZBTB20 (zinc finger and BTB domain containing 20)
- SLC2A3 (solute carrier family 2 member 3)
- LOC112694756 (uncharaterized LOC112694756)
- SCD (stearoyl-CoA desaturase)
- LDHA (lactate dehydrogenase A)
- SYT1 (synaptotagmin 1)
- ERBB4 (erb-b2 receptor tyrosine kinase 4)
- SLC7A11 (solute carrier family 7 member 11)
- ATP5F1B (ATP synthase F1 subunit beta)
- TMSB10 (thymosin beta 10)
- CLDN1 (claudin 1)
- SLC38A1 (solute carrier family 38 member 1)
- FTL (ferritin light chain)
- SERPINB2 (serpin family B member 2)
- GCG (glucagon)
- ACTG1 (actin gamma 1)
- ARL6IP1 (ARL6 interacting reticulophagy regulator 1)
- CCND1 (cyclin D1)
- HDLBP (high density lipoprotein binding protein)
- PEG10 (paternally expressed 10)
- CELF2 (CUGBP Elav-like family member 2)
- EEF1G (eukaryotic translation elongation factor 1 gamma)
- BIRC3 (baculoviral IAP repeat containing 3)
- TAF1D (TATA-box binding protein associated factor, RNA polymerase I subunit D)
- ZNF804A (zinc finger protein 804A)
- GNAS (GNAS complex locus)
- HSPA5 (heat shock protein family A (Hsp70) member 5)
- TGM2 (transglutaminase 2)
- RPS24 (ribosomal protein S24)
- HSPB1 (heat shock protein family B (small) member 1)
- TEAD1 (TEA domain transcription factor 1)
- SF3B2 (splicing factor 3b subunit 2)
- CCT4 (chaperonin containing TCP1 subunit 4)
- NPR2 (natriuretic peptide receptor 2)
- PCDH7 (protocadherin 7)
- WDR45B (WD repeat domain 45B)
- CCN2 (cellular communication network factor 2)
- YBX1 (Y-box binding protein 1)
- RPL39 (ribosomal protein L39)
- FKBP4 (FKBP prolyl isomerase 4)
- PPP6R3 (protein phosphatase 6 regulatory subunit 3)
- FXR1 (FMR1 autosomal homolog 1)
- NDFIP1 (Nedd4 family interacting protein 1)
- MLLT10 (MLLT10 histone lysine methyltransferase DOT1L cofactor)
- CCSER1 (coiled-coil serine rich protein 1)
- MATR3 (matrin 3)
- RPL27A (ribosomal protein L27a)
- RAD21 (RAD21 cohesin complex component)
- HNRNPU (heterogeneous nuclear ribonucleoprotein U)
- HNRNPA2B1 (heterogeneous nuclear ribonucleoprotein A2/B1)
- NOLC1 (nucleolar and coiled-body phosphoprotein 1)
- AHNAK (AHNAK nucleoprotein)
- ANXA1 (annexin A1)
- HNRNPA1 (heterogeneous nuclear ribonucleoprotein A1)
- NME2 (NME/NM23 nucleoside diphosphate kinase 2)
- CXADR (CXADR cell adhesion molecule)
- RPS4X (ribosomal protein S4 X-linked)
- SPDYA (speedy/RINGO cell cycle regulator family member A)
- SPIDR (scaffold protein involved in DNA repair)
- EIF4G1 (eukaryotic translation initiation factor 4 gamma 1)
- ATP11A (ATPase phospholipid transporting 11A)
- ARF1 (ARF GTPase 1)
- SMYD3 (SET and MYND domain containing 3)
- H1-0 (H1.0 linker histone)
- PJA2 (praja ring finger ubiquitin ligase 2)
- RPL4 (ribosomal protein L4)
- KIF5B (kinesin family member 5B)
- TM4SF1 (transmembrane 4 L six family member 1)
- LMO7 (LIM domain 7)
- PPP2R2A (protein phosphatase 2 regulatory subunit Balpha)
- KHDRBS1 (KH RNA binding domain containing, signal transduction associated 1)
- SNCA (synuclein alpha)
- GNL3 (G protein nucleolar 3)
- UBB (ubiquitin B)
- VDAC1 (voltage dependent anion channel 1)
- AXIN2 (axin 2)
- CMSS1 (cms1 ribosomal small subunit homolog)
- BCAS3 (BCAS3 microtubule associated cell migration factor)
- EPRS1 (glutamyl-prolyl-tRNA synthetase 1)
- FTH1 (ferritin heavy chain 1)
- PATJ (PATJ crumbs cell polarity complex component)
- GNB1 (G protein subunit beta 1)
- FMNL2 (formin like 2)
- HSPA8 (heat shock protein family A (Hsp70) member 8)
- NACA (nascent polypeptide associated complex subunit alpha)
- HMGB2 (high mobility group box 2)
- CALM2 (calmodulin 2)
- TAPBP (TAP binding protein)
- TUBA1C (tubulin alpha 1c)
- DKC1 (dyskerin pseudouridine synthase 1)
- TMEM108 (transmembrane protein 108)
- SLC39A11 (solute carrier family 39 member 11)
- MGAT4C (MGAT4 family member C)
- EDN1 (endothelin 1)
- EHMT1 (euchromatic histone lysine methyltransferase 1)
